Gene set: Cytokines Unliganded Alter Sensitivity GSE67295 4
Species: Homo sapiens
Database: Enrichr library RNAseq Automatic GEO Signatures Human
Study: GSE67295
Set type: genes differentially expressed between conditions of a GEO RNA-seq study

Up-regulated or higher (250):
ABAT, AC234582.2, AC254944.1, AD000091.3, ADAMTS9, ADORA2A, ADORA2B, ADRA2A, AHR, AKR1C1, AKR1C2, ALCAM, ALOXE3, ANKRD13B, AOX1, AP000936.1, AP3B2, ARL4C, ATP1B1, ATP2C2, B4GALNT2, B4GALT1, BARX2, BATF, BDKRB2,
BID, BIRC3, BOK, BPIFA4P, CCL2, CDC42EP3, CDC42EP5, CEBPB, CEBPD, CEMIP2, CH507-9B2.1, CHST7, CITED4, CLDN1, COBLL1, COTL1, COX6A1P2, CPLX2, CTU1, CTXN1, DAXX, DDR1, DPM2, EDN1, EFHD1,
EFHD2, EFNA1, EFNB1, EGFR, EGLN3, ELL3, EPOP, ERO1A, ERRFI1, EXOSC6, EXT1, F2RL1, F3, FAM167A, FAM20C, FAM222A, FAM89B, FAT1, FBXW7, FICD, FJX1, FNDC3B, FRMD5, FZD9, GAL,
GALNT18, GBP2, GCH1, GFPT2, GJB2, GLIPR2, GNA12, GRB10, GRHL3, HBEGF, HSPA12A, HTR1D, ICAM1, ICOSLG, IER3, IFNAR2, IFNGR1, IFNGR2, IGF2, IGFL1, IL17C, IL32, IL6ST, INAFM1, IRAK2,
IRGQ, ITGA2, ITGAV, JAK1, JMJD4, KCNF1, KIF3C, KLHL5, KMO, KREMEN2, KRT7, KRT89P, LAMB3, LAMC2, LEF1, LIF, LMO3, LOXL2, LRIG1, LRRC61, LTB, MAOA, MAP3K14, MAP3K8, MBNL2,
MERTK, MGAT4A, MICAL2, MIDN, MIR1915HG, MMP1, MMP10, MMP12, MPZL2, MTCL1, MYO1E, NACC2, NEDD9, NFKB1, NFKB2, NFKBIA, NFKBIB, NFKBIE, NFKBIZ, NICOL1, NINJ1, NKX3-1, NOCT, NOL6, NPHS1,
NPTX1, NTN4, OXTR, PALLD, PDF, PGLYRP2, PHLDA1, PHOSPHO1, PITX1, PLEKHA6, PLPP6, PPP1R15B, PRKAR2B, PTGES, PTP4A3, PXDC1, RAB40C, RAB7B, RAB9A, RAP2B, RAPGEFL1, RASSF3, RBM47, RELB, RHBDF2,
RIPK2, RND1, ROBO1, RP11-761N21.2, RP4-777O23.3, RPS6KA2, RPS6KA3, RUNX2, S100A2, S100A3, S100A8, SEC14L2, SEMA3C, SERPINB8, SGMS1, SHB, SHOX2, SLC16A1, SLC16A9, SLC2A6, SLC41A2, SLC5A5, SLC6A6, SLCO4C1, SMAD3,
SMOX, SOX4, SPECC1L-ADORA2A, SPRY4, SPTSSA, STAMBPL1, STAT5A, STK17B, STX11, STX12, TFPI2, TGFBI, THBS1, TICAM1, TIFA, TIMP1, TLNRD1, TMCC3, TMEM106A, TMEM158, TMEM64, TNF, TNFAIP2, TNFAIP3, TNFRSF11B,
TNFRSF12A, TNFRSF21, TRABD2B, TRAF3, TRIB1, TRIM47, TRIP10, TUBB2A, UBASH3B, UMODL1, UNC5B, UPP1, USP43, UVRAG, VDR, VGF, VHL, VMP1, WNT10B, WNT4, WNT5A, ZBTB21, ZC3H12A, ZC3H12C, ZHX2

Down-regulated or lower (250):
DOCK8, SEPTIN7P2, TSC22D3, SACK1B, CHD6, NBPF20, GADD45G, ACACB, TP53INP1, RIMBP3, MINDY2, KIAA1328, ATP7A, CTDSPL, KIF13B, TENM3, BRINP3, LMO7, ZNF467, LDLRAD4, CHD2, EPOR, RP11-632C17__A.1, RP4-583P15.15, CCNG2,
RALGAPA2, GTF2IP4, N4BP2, SEMA3F, PDPR, ELAPOR2, ATP8B2, DEGS2, VIPR1, RP11-61L23.2, CDK19, MVB12B, TET2, FRMPD3, MARCHF8, RTN4RL1, TNK2, CCDC170, RIMS1, AK9, TXNIP, ITPR1, RP11-1365D11.1, ZNF273, BICRAL,
FZD4, ATF7IP, HERC2P9, SYT1, AC010970.2, PER3, IGSF9, FGFR2, ATRNL1, PCDHB13, CERS2, STON1, PIK3R1, ARHGEF19, ELF2, RGS17, SLC39A6, TMEM45A, MTRNR2L10, C17orf75, PYROXD2, KIAA0319L, LRRC37A4P, PASK, WNT2B,
RGS3, PCNX4, HES2, JAG2, MPDZ, CTBP2, DIP2C, PIP5KL1, FCHO2, CCDC9B, RUNX1T1, BLNK, PHLDB1, SNAPC3, SLC25A36, USP34, RASA4B, NCOA2, ZNF652, GDF1, RETREG1, PNISR, KANK2, CCDC62, WAC,
CSPG4, BMPR2, TRAF5, DNAAF9, ZNF33B, CCDC183, BACH1, ATP9B, RALGPS1, ARAP1, ATOSA, ARHGAP8, BAZ2B, FGFR3, STK3, MINDY1, DSCAM, RNF43, ABCA12, ZNF704, CEP126, RPAP2, GOLGA8N, ECHDC2, ARHGEF37,
PLEKHA7, AFAP1L2, MT-ATP8, IGSF3, MPP7, ZNF767P, BPTF, BLTP1, ZNF724, TMEM150C, PRR15L, SYNE2, BMF, PCNT, NEB, BLOC1S6, MBOAT1, ZMYM3, ERMARD, PTPN4, WHAMMP2, C2orf72, HILPDA, CCDC125, NPHP3,
PSD3, INKA2, RP13-104F24.3, FAM171B, KAT6B, SRGAP2C, ATG2B, NR1D2, SOS1, PPARA, ERBB3, KLHDC1, GRB7, SHROOM2, TCF7L1, TBC1D8B, CCDC171, TIA1, REV3L, DST, CEP295, RCBTB1, VPS13B, SASH1, CARF,
PLEKHH1, PLIN2, SGCG, ALMS1, NPTXR, MBTD1, APBA1, PMP22, BBX, PSD4, SPDYE10, RIN2, ZNF225, TTC39B, MBD5, SRGAP2, GLDN, TRERF1, RBL2, PEX11A, BAHCC1, RSRP1, ARFGEF3, TNRC6C, MTERF2,
NCOA1, GOLGA8A, MTMR10, SOS2, CCDC78, TRIM24, KANSL3, TCAF2, SRGAP3, NUTM2B, ZMIZ1, PHF3, RP11-613M10.9, RAB6C, ANKRD50, NUMA1, EFHC1, APBB2, KPNA5, AGAP9, SNX33, AHNAK2, RP11-50E11.2, RP11-231C14.4, NBPF9,
CH17-472G23.4, ZNF107, DGCR6, CCDC7, ARID2, RP11-274B21.12, SMG1P5, CNNM4, MMP16, HR, ANKHD1-EIF4EBP3, RHOT1P2, ZNF621, ZDHHC17, TENT2, PLEKHM1P1, ZNF251, DYNC2I1, NET1, ARMC9, SYCP2, SYT17, NR3C1, ZMAT1, FAM76B
